# CPC019 A375 6H-BRD-K63979920-10.0

Organism: Homo sapiens
Source: Enrichr library LINCS L1000 Chem Pert
Set type: genes differentially expressed after treatment with a drug or compound
Resource: https://clue.io/

Up-regulated or higher (52):
- AAK1 (AP2 associated kinase 1)
- AP2S1 (adaptor related protein complex 2 subunit sigma 1)
- APMAP (adipocyte plasma membrane associated protein)
- ARHGEF3 (Rho guanine nucleotide exchange factor 3)
- C1orf56 (chromosome 1 open reading frame 56)
- CNOT4 (CCR4-NOT transcription complex subunit 4)
- DBH (dopamine beta-hydroxylase)
- DBR1 (debranching RNA lariats 1)
- EFCAB11 (EF-hand calcium binding domain 11)
- EIF1AX (eukaryotic translation initiation factor 1A X-linked)
- EPAS1 (endothelial PAS domain protein 1)
- ERC2 (ELKS/RAB6-interacting/CAST family member 2)
- EXOSC4 (exosome component 4)
- FAM149B1 (family with sequence similarity 149 member B1)
- GAR1 (GAR1 ribonucleoprotein)
- GPATCH1 (G-patch domain containing 1)
- GPRASP3 (G protein-coupled receptor associated sorting protein family member 3)
- HLF (HLF transcription factor, PAR bZIP family member)
- INF2 (inverted formin 2)
- ITGA5 (integrin subunit alpha 5)
- ITGA6 (integrin subunit alpha 6)
- MRM1 (mitochondrial rRNA methyltransferase 1)
- NPEPL1 (aminopeptidase like 1)
- NQO2 (N-ribosyldihydronicotinamide:quinone dehydrogenase 2)
- PGAM1 (phosphoglycerate mutase 1)
- PLSCR2 (phospholipid scramblase 2)
- PLXNA1 (plexin A1)
- PPP2R5D (protein phosphatase 2 regulatory subunit B'delta)
- PRDX3 (peroxiredoxin 3)
- PRX (periaxin)
- REEP4 (receptor accessory protein 4)
- RFX1 (regulatory factor X1)
- RIMS2 (regulating synaptic membrane exocytosis 2)
- RNASEH2A (ribonuclease H2 subunit A)
- RPA1 (replication protein A1)
- RPL18 (ribosomal protein L18)
- RPS6KB1 (ribosomal protein S6 kinase B1)
- RREB1 (ras responsive element binding protein 1)
- SERPINB13 (serpin family B member 13)
- SIKE1 (suppressor of IKBKE 1)
- SLC22A1 (solute carrier family 22 member 1)
- SLC30A10 (solute carrier family 30 member 10)
- SLC38A6 (solute carrier family 38 member 6)
- SOS2 (SOS Ras/Rho guanine nucleotide exchange factor 2)
- SOX11 (SRY-box transcription factor 11)
- SPINK2 (serine peptidase inhibitor Kazal type 2)
- SRC (SRC proto-oncogene, non-receptor tyrosine kinase)
- SSTR3 (somatostatin receptor 3)
- SYNRG (synergin gamma)
- TBC1D1 (TBC1 domain family member 1)
- ZNF329 (zinc finger protein 329)
- ZWINT (ZW10 interacting kinetochore protein)

Down-regulated or lower (15):
APOE, ARHGAP28, ASAP3, CENPS, CEP135, CHRNB1, CPNE3, FN1, INPP5D, NR3C1, PLXND1, SIRT5, TAF7L, TLE1, ZNF91
